ATP5PB
Homo sapiens, Harmonizome dataset LINCS L1000 CMAP CRISPR Knockout Consensus Signatures

ATP synthase peripheral stalk-membrane subunit b (NCBI Entrez Gene Database, 515)

Link: https://ncbi.nlm.nih.gov/gene/515
Set type: gene perturbation
Association: gene-gene associations by differential expression of gene A following perturbation of gene B
Measurement: gene expression by L1000 assay

Increased expression (250):
HSPA1A, PEG10, KRT18, ALDH1A1, NFKBIE, TM4SF1, PTGS2, IKBKE, CRYBG1, NIBAN1, PHLDA1, LYZ, S100A11, FABP4, VTCN1, TFPI2, TGFA, MT1X, TXNDC9, BHLHE41, FN1, BIK, CNTN1, STEAP3, KRT7,
CFB, ABHD4, SERPINB2, SFRP1, KRT23, SERPINB1, ASPH, ARHGAP29, MT1H, PPP1R3C, CITED2, QSOX1, TACSTD2, INPP4B, FADS3, KRT5, CLU, SUPV3L1, MT1HL1, CDKN1A, CRISP3, CGA, ACKR1, NEAT1, SPRR3,
TBC1D8, FRS2, FZD6, ZNF589, SGCE, TSPAN1, DUSP5, ATP8B1, MVP, ITGA3, AQP5, GRN, ALB, BTG1, C1S, OSMR, HMGCS1, H2BC12, CD59, DEPTOR, AZU1, ELK3, S100A2, OGFRL1, RAB11FIP1,
TRIM22, SYBU, PSMD5, CXCL9, AK4, GPNMB, MGLL, MT2A, C3, TGFBR2, KAT2B, AMIGO2, CSTA, OSBPL10, MMP7, PHLDA3, RGS13, PLK2, DHRS2, SIRT3, NHERF1, PPL, MNAT1, PON2, SPOCK1,
NOTCH2NLA, BAMBI, PLIN1, SULT1C2, ABCA1, FAM174B, MCL1, TP63, PDCD4, EHD3, TRIM14, SWAP70, AQP3, EFEMP1, DDIT4, MT1G, FGD6, VPS13C, TUFT1, RAB32, PFKFB3, MELK, ADIPOQ, KANK1, WWC1,
VAMP8, ANXA2P2, ZMAT3, CCP110, OXTR, AKAP12, RRAS2, PXDC1, FGFR1, PLAAT4, CAVIN2, PPP2R3A, ANXA1, TNFSF10, RAB3B, TGIF1, ADAM9, TM4SF4, RPS17, SERPINE2, ZMYM2, CFD, SLC31A2, SOAT1, CTNNAL1,
ELL2, BTG2, PCTP, SIK1, GMDS, TASP1, RNF128, ELANE, H2AC6, ZNF611, BTF3P11, TBL1XR1, FABP5, GSDME, GDF3, DRAM1, YTHDF1, GBE1, P2RX5, PPP1R15A, PERP, VPS4B, PTHLH, PHLDA2, CXCL13,
BICC1, STK39, WEE1, FBXW12, ELF5, PFDN4, GPX3, GALNT14, OGA, MSRB2, TFPI, BAG3, BMAL2, PLA1A, BIRC3, IER2, SLC29A1, NPAS2, VTN, PIM1, PRSS8, ISG20, CDCA4, MET, EPS8L2,
GADD45A, LY96, TNKS2, CRCT1, ZCCHC2, PPP1R1A, AREG, ZNF160, NOTCH2, BEX3, RAB5B, TOB1, PRKCI, EOGT, IGLL1, PRSS22, DNAJC6, IL1A, SERPINB7, PDGFA, CTSG, CARD10, DEFB1, BCL2L1, VWF,
RIPK2, BST2, TUBA4A, ZNF721, DEPP1, CHAC1, CTSL, MALL, CCL19, XIC, GGT1, MAP3K7CL, SMS, JADE3, NRIP3, TMOD3, LPIN1, BACH1, RCAN1, RAB29, APOH, GUCY2C, SPRR2B, MTCL1, GABRP

Decreased expression (250):
GNAS ADI1 CLCA1 OLFM4 MEF2C LUM CEACAM6 MSX1 ANXA6 ALDH1A2 EMX2 ID3 FCGBP TMSB15A THY1 WASHC4 UGT2B17 PLPP3 STK10 HSD11B2 TBX2 RNF130 CNPY3 PDGFRA EGFL6
FRZB WIPF1 LGR5 RBPJ CCNB1 EMP3 CHKB CEACAM5 CD200 LAMP5 PLA2G2A SLC26A3 FMOD PTGER2 NCAM1 ANGPT2 ECM2 PRDX2 PENK LCP2 SPINK4 IQGAP2 CA2 EFNB2 ASPN
DEFA5 IARS2 GPM6B ITM2C CTSK TSPAN7 ALDH3A2 AOC1 LEF1 BCHE CD14 HPGD CD300A DCN PCP4 FERMT2 NID1 IGFBP5 MS4A6A SCRG1 COL6A2 MOXD1 FCGR2A LDB2 KCNN2
TIMP3 CHST15 COL3A1 S100P KRT20 PRKACB S100A7 EDNRA PDZRN3 FAR2 GPM6A CCNB1IP1 RETREG1 CAPZB ITGA4 PSD3 ARRB2 NELL2 ADGRL3 RPS4Y1 PPP2R5E ASS1 RUBCNL SATB2 SNAI2
NID2 STEAP1 HOPX IFI44L LEFTY1 ISLR CCNG1 HMGB3 SIDT2 DHFR IVNS1ABP POLE2 RNF144A GUCY1A1 NPTX2 EIF1AY SLC39A4 HPCAL1 DIPK1A ID2 MUC2 TDP2 PPT1 TFF1 ZG16
TOX3 GPR37 GMFG CSGALNACT1 SRP72 MT1M CX3CR1 LMNB1 MS4A4A ZFPM2 EVI2A SAMSN1 IGF1 RELB PTGIS CASP10 ZNF423 MAB21L2 RGCC FABP1 PGAM1 FOXG1 PLP1 OXA1L RIMS3
ACKR3 EPHB2 MARCKSL1 PDE4A HEPH CDO1 SLC25A11 PCOLCE RCAN2 NRGN DCHS1 P2RY14 NEBL CPE MAGEA3 UGT8 SPARC COCH SLC39A8 SPON1 CHMP2A IL11RA FGR GRB14 PAK1
HERC5 UQCRC2 ARNT2 COLEC12 HIGD2A PCCA ITGAM SLC26A2 GGPS1 VCAM1 ICAM2 LRRN3 CX3CL1 CTNNA2 USP18 PLAT OGN CCNA2 ESM1 CHST11 GSTM3 ADAMTS5 PRUNE2 VCAN CHST2
BACE1 RAB5C CYCS AUTS2 TMEM230 HDHD5 GFAP TDO2 KLF5 ATP1B3 CD302 JAM3 GUCY1B1 CCL13 GAS7 MYO1D DEFA6 OTULINL PAGE4 GCG EFHD1 MEOX2 DACH1 NDN GLO1
ADORA2B FOXF1 ATP8A1 GJA1 NOX1 PIP5K1B RAB40B ATP10B SORD SLC25A6 TENT4A PIMREG COL5A1 PRKD1 CD99 LPCAT1 COL6A1 PTGER4 KDR HPF1 SLC30A5 ID1 PRPS1 DLD CNTNAP2
